Organism: Homo sapiens
Source: Harmonizome dataset NIBR DRUG-seq U2OS MoA Box Gene Expression Profiles
Set type: drug perturbation
Association: gene-drug perturbation associations by differential expression of gene following drug perturbation
Measurement: gene expression by RNA-seq

Increased expression (16):
PPDPF RPS29 CKLF RPL32 SRP14 BUD31 PPA1 RPS21 RPL31 TIMM8B MBD3L2B CHRNB2 CPAMD8 HBA1 CST3 SF3B6

Decreased expression (46):
MVK SMG1 PIM3 PLPBP STRIP1 YWHAH PXMP4 SLC25A11 SAMD4A USP34 RNASEH1 ZNF358 RSRP1 WDR77 GATC COQ2 PHYH FARSB ASF1A BLM ARL5B BTBD10 PCDHGA1 APPL2 NECAP2
MPDU1 SAMD8 TCTN2 VPS39 ZNF850 RCC2 SLC7A8 C1orf56 LAPTM4A CDK6 FOXRED1 CLPB ENTR1 CHCHD3 RTRAF ACOX1 INAFM1 UBQLN2 JPH4 TOB2 GKN1

Gene list: BF-69-DN58_1uM
Dose=1uM (Novartis)
